Organism: Mus musculus
Source: Enrichr library RNAseq Automatic GEO Signatures Mouse
Set type: genes differentially expressed between conditions of a GEO RNA-seq study

Up-regulated or higher (250):
Tns1 Ldlrad4 Smim15 Ccn2 Smad2 Tg Golga7 Elk3 Hpcal1 Hk2 Eed Ncam1 Cdr2 Gorasp2 Itgb5 Coq10b Rusc2 Ier3ip1 Serpine1 Serpine2 4921524J17Rik Foxc2 Serpini1 Slc25a25 Ccn4
Dnajc25 Abracl Gm10177 Septin7 Zfp618 Tnfrsf10b Tns3 Pdia5 Pcdh20 Bysl Ehbp1l1 Stx7 Smad7 Nr4a1 Rasal2 Manf Myl9 Ampd3 Arl8a Mdga1 Ccn1 Emp1 Chst11 Pdcl3 Ubtd1
Mgat5 Pcdh18 Tmsb4x Gadd45g Fgfbp3 Fkbp10 Ankrd1 Pfdn2 Ate1 Lpin3 Ostf1 Ifi27l2a Igf1 Pak1ip1 Sec13 Dzip1l Tmod2 Mrpl17 BC031181 Polr3d Ampd2 Actr2 Ost4 Wwc2 Cdkn1a
Ube2k Irf2bp2 Nbea Pdlim5 Chn1 Slc39a13 Golt1b Skil Apol9a Apol9b Actn1 Unc5c Lrp11 Adcy7 Ncor2 Ndn Zswim6 Fzd2 Dda1 Sertad4 Utp18 Tnni3k Cgref1 Smco4 Mycbp
Fermt2 Rbms1 Pla2g4a Cd44 Pmaip1 Anxa3 Ddit4 Cald1 Araf Hmga2 Irgm1 Snrpn Hoxb2 Serp1 Cthrc1 Ssr1 Mdm2 Ufd1 Igfbp7 Itga5 Rheb Eif5a2 Arpp19 Golim4 Alg5
Arhgef28 Ncbp2 Pax1 Tll1 Fbln2 Msn Plaur Alkbh1 Cdk8 Rftn1 Cep170 Haus7 Ctsh Pde4dip Dctn6 Naf1 Gask1b Irak2 Col11a1 Jade1 Vti1b Rasa4 Fgd3 Ext1 Fam177a2
Ube2g2 Sh3bp5 Tmem208 Llph Has2 Ngf Arln Slc66a2 Stk39 Ppid Triap1 Tmem47 Esm1 Lrrfip1 Dnaja4 Tmcc3 Selenom Timp3 Phactr4 Palld Gja4 Tsku Rbm17 Zng1 Sulf1
Pdlim1 Prag1 Col5a2 Itgav Ano3 Psmd6 Mfap3l Scamp4 Arf4 Necap1 Rnf145 Lama2 Zdhhc16 Ddit4l Anapc16 Acsbg1 Chordc1 Bst2 Pmepa1 Nrep Mzt1 Snx7 Arf2 Arpc5 Ptgs2
Hes1 Sap18b Timm10b Clint1 Col4a2 Pappa Pierce1 Ttc9 Bdnf Lgr6 Myct1 Nectin1 Phlpp1 Fstl1 Srprb Ppfibp1 Tnfrsf11b Oas1g Adam19 Gng5 1500009L16Rik Armcx4 Fhl2 Tgfb1i1 Itgb1
Pop7 Piezo2 Ikbkg Adamtsl3 Pam16 Ap1s2 Senp5 Tmsb10 Tnfrsf23 Ahcyl1 Dcaf13 Unc13c Pprc1 Grk5 Ccnd3 Fam98a Apbb2 Polk Gap43 Btbd19 Cx3cl1 Ppan Inhba Tfpi2 Dock8

Down-regulated or lower (250):
Abca2, Acat3, Acot1, Acox3, Acsf2, Actn3, Adamts5, Adgrg2, Adora2a, Adora2b, Agap1, Agap2, Ahr, AIM1, Akr1c14, Aldh3b1, Alms1, Amdhd2, Amigo1, Apba1, Apln, Aplp2, Apobec1, Arhgap20, Arhgap29,
Arhgef10l, Arid5a, Ark2c, Arnt2, Arrb1, Arvcf, Aspg, Atg2a, Atp13a2, Auts2, Baiap2, BC035947, Bcat2, Bckdha, Bcl2l11, Bcl9, Bend4, Bmp4, C3, C4b, Cacna1a, Calcoco1, Camk1, Cbx6, Cc2d1b,
Cdc42ep2, Cdc42ep3, Cdh23, Cdk19, Cdk2ap2, Cdkn2c, Cdsn, Cebpb, Cebpd, Cep131, Chp1, Chst1, Clca3a1, Clca3a2, Cln6, Cnksr3, Cntfr, Col6a1, Col6a2, Cpxm2, Cxadr, Cyp39a1, Dhdh, Dipk1c, Dipk2a,
Dnal4, Dtx4, Echs1, Egln3, Ell, Entpd2, Fam171a2, Fbln1, Fdxr, Fer1l6, Fignl2, Foxn3, Frat1, Frat2, Gatd3a, Gcat, GM20425, Grik5, Gstt1, H3f3a, H6pd, Hadh, Hdac5, Hivep3, Ift140,
Il27ra, Il6ra, Ildr2, Inhbb, Inpp5k, Irak3, Itga1, Itga3, Itih5, Itpk1, Ivd, Kcnab2, Kdm4a, Kdm4b, Klf15, Klhl17, Ksr1, Kxd1, Lama5, Larp6, Lifr, Lipe, Lonrf3, Lpar2, Lxn,
Lynx1, Maf1, Magi3, Map3k1, Mapk8ip1, Mbd6, Mettl27, Mfap5, Mindy1, Mitf, Mllt6, Mmp11, Mocs1, Mpnd, Mpst, Mtss1, Mturn, Mtus2, Myo18a, N4bp2l1, Naprt, Ncald, Ndrg1, Nherf1, Nkd1,
Nkd2, Nlrp2, Nod1, Npas2, Npdc1, Nrtn, Nsg1, Oplah, Oxct1, Peg3, Pgpep1, Phactr2, Phka2, Phospho1, Pik3c3, Pim3, Pink1, Plekha4, Plpp3, Plppr3, Ccn3, Plxnb1, Podxl2, Pou6f1, Ppm1l,
Ppp2r2b, Ppp6r2, Prkca, Ptpn13, Ptpn5, Ptprf, Rab7b, Ralgds, Rarres1, Rasl11a, Rassf2, Retreg2, Rgl1, Rnf157, Rtn4rl2, Samd14, Selenbp1, Selenoo, Sgpp1, Sh3pxd2b, Shb, Shc2, Shisa6, Skic2, Slc16a2,
Slc25a51, Slc30a4, Slc44a1, Slc6a9, Slco2a1, Sntb1, Sorcs1, Xdh, Sord, Spg21, Sphk1, Stac2, Stard5, Stc2, Stxbp2, Sun2, Svil, Syne2, Tcp11l2, Tgfbr3, Tgm1, Thra, Tmco4, Tmem176a, Tmem26, Tmem53,
Tmtc1, Tnfaip8, Tnfrsf1a, Tnfsfm13, Trf, Trib1, Tspan5, Ttc23, Ttc28, Tuft1, Ubn1, Upk3b, Urod, Usf1, Vars2, Vegfb, Wdr45, Wfdc17, Wnt4, Ypel1, Zfp316, Zfp704, Zfp740, Zfp799

Gene list: Establishment Htert Immortalized Cardiosphere GSE131765 1
Study: GSE131765
